# CPC006 HCC515 6H-importazole-60.0

Organism: Homo sapiens
Source: Enrichr library LINCS L1000 Chem Pert
Set type: genes differentially expressed after treatment with a drug or compound
Resource: https://clue.io/

Up-regulated or higher (78):
PLP1, BAP1, ENPP1, CEP170, DICER1, UBE2C, ADRA2C, MNAT1, SQLE, DSG2, SLC22A1, NPRL3, LAP3, TAOK1, SERPINB3, RFX1, HMGA2, PLXDC1, ADCY2, CEP76, ANKRA2, RFPL2, CCR9, SLC29A1, CDC14B,
ANXA11, ASRGL1, RHOV, PLXNA1, AICDA, TWF2, ALG8, HNF4G, C2CD5, SLC30A10, KIF5C, AURKA, CDK10, HEMK1, CEP57, AP2S1, RINT1, GPR22, CCL25, CFH, NRF1, GJB3, CDK4, PLXNB1, HSD17B11,
PSMB5, ANP32A, SLC38A6, SPAG7, FOXRED2, ARL6IP1, PLSCR2, KCNK5, CARMIL1, CDH3, NPR2, SOS2, APOE, ARPC2, SRC, JPT2, CASP6, UBQLN2, AMACR, SLC27A3, REEP5, BTF3P11, AQP1, C5, MAIP1,
SPPL2B, BHLHE40, ADAM11

Down-regulated or lower (45):
- BBIP1 (BBSome interacting protein 1)
- PKLR (pyruvate kinase L/R)
- COPE (coat protein complex I subunit epsilon)
- GNA11 (G protein subunit alpha 11)
- IQCH (IQ motif containing H)
- BEND5 (BEN domain containing 5)
- HAVCR1 (hepatitis A virus cellular receptor 1)
- CACNB1 (calcium voltage-gated channel auxiliary subunit beta 1)
- NAP1L1 (nucleosome assembly protein 1 like 1)
- CSN2 (casein beta)
- PPID (peptidylprolyl isomerase D)
- ADGRA2 (adhesion G protein-coupled receptor A2)
- CLN5 (CLN5 lysosomal BMP synthase)
- ZFAND5 (zinc finger AN1-type containing 5)
- CA12 (carbonic anhydrase 12)
- HFE (homeostatic iron regulator)
- ATP5MJ (ATP synthase membrane subunit j)
- CCL22 (C-C motif chemokine ligand 22)
- CAPRIN1 (cell cycle associated protein 1)
- ATP6V0A2 (ATPase H+ transporting V0 subunit a2)
- CCDC33 (coiled-coil domain containing 33)
- ALPL (alkaline phosphatase, biomineralization associated)
- WASHC4 (WASH complex subunit 4)
- MAP2K7 (mitogen-activated protein kinase kinase 7)
- DTNA (dystrobrevin alpha)
- DYRK2 (dual specificity tyrosine phosphorylation regulated kinase 2)
- APOA1 (apolipoprotein A1)
- MFNG (MFNG O-fucosylpeptide 3-beta-N-acetylglucosaminyltransferase)
- APOOL (apolipoprotein O like)
- MYO10 (myosin X)
- AAGAB (alpha and gamma adaptin binding protein)
- API5 (apoptosis inhibitor 5)
- SKIC2 (SKI2 subunit of superkiller complex)
- CCDC40 (coiled-coil domain 40 molecular ruler complex subunit)
- CAPNS1 (calpain small subunit 1)
- CYP2D6 (cytochrome P450 family 2 subfamily D member 6 (gene/pseudogene))
- PTPN13 (protein tyrosine phosphatase non-receptor type 13)
- MIA2 (MIA SH3 domain ER export factor 2)
- EHD2 (EH domain containing 2)
- IFNGR1 (interferon gamma receptor 1)
- CRELD1 (CRELD disulfide isomerase 1)
- ABCB8 (ATP binding cassette subfamily B member 8)
- BMAL1 (basic helix-loop-helix ARNT like 1)
- ETV5 (ETS variant transcription factor 5)
- ARHGEF16 (Rho guanine nucleotide exchange factor 16)
